Myelodysplastic Syndrome Megakaryotype Erythroid Progenitor Cell GSE55689
Homo sapiens, Enrichr library RNA-Seq Disease Gene and Drug Signatures from GEO

Study: GSE55689
Set type: genes differentially expressed between conditions of a GEO RNA-seq study
Resource: http://www.ncbi.nlm.nih.gov/geo/

Up-regulated or higher (496):
ABRACL, ACLY, ACP1, ACTB, ACTL6A, ACTR2, ADNP, AEBP2, ALDH1A1, ANP32B, ANP32E, ANXA5, ANXA7, AP000769, AP2B1, AP2M1, API5, APOOL, ARHGAP15, ARHGDIB, ARL4A, ARL6IP1, ARL6IP5, ARMC8, ARPC1B,
ARPC2, ARPC5, ARPP19, ASAH1, ASH2L, ATF4, ATP5PB, ATP5PO, ATP6V1A, ATP6V1G1, ATRX, AZIN1, BAG4, BCAT1, BCLAF1, BEX3, BLOC1S6, BMP2K, BMS1, BRK1, BROX, BUB3, BZW1, C11orf58, C16orf54,
C1D, C6orf62, C9orf78, CALM1, CALM2, CANX, CAP1, CAPZA1, CAPZA2, CCAR1, CCDC88A, CCNB2, CCNL1, CCT6A, CD164, CD34, CD38, CD40LG, CD47, CD59, CD63, CD82, CD84, CDC42, CDC42BPA,
CDC42SE2, CDCA7, CENPF, CFL1, CGGBP1, CHD2, CHD9, CHORDC1, CHP1, CIRBP, CKAP2L, CKS1B, CKS2, CLIC1, CLK1, CLU, CNBP, CNOT2, COPS2, COPS3, CORO1C, COX4I1, COX6A1, COX6C, COXFA4,
CSDE1, CSE1L, CSNK2A2, CTDSPL2, CTSC, CTSW, CWC27, CYCS, DARS1, DAZAP2, DCP1A, DCUN1D1, DDB1, DDOST, DDX1, DDX21, DDX3X, DDX3Y, DDX5, DDX6, DHX9, DNAJA1, DNAJB6, DNAJC3, DNAJC8,
DNAJC9, DNM1L, DSTN, DTL, EIF1, EIF1AX, EIF1B, EIF3H, EIF3M, EIF4A1, EIF4E, EIF4G2, EIF5, EIF5B, ELF1, EPRS1, EPS15, EREG, ERH, ERP29, F13A1, FABP5, FAR1, FCER1A, FCGR2A,
FKBP1A, FKBP5, FREM1, FTL, G3BP2, GAPDH, GBP4, GHITM, GLO1, GLUL, GNAI3, GNAQ, GNAS, GPBP1, GPX1, GTF2A2, GTF3C6, H2AZ1, H2AZ2, H3-3B, H4C3, HADHB, HAPSTR1, HBA1, HBA2,
HBB, HBD, HBG1, HBG2, HBP1, HCLS1, HDC, HIF1A, HIGD1A, HLA-A, HLA-B, HLA-C, HLA-DMA, HLA-DPA1, HLA-DRA, HLA-DRB1, HLTF, HMGB1, HMGB1P5, HMGB2, HMGB3, HMGN2, HMGN3, HMGXB4, HNRNPA1,
HNRNPA2B1, HNRNPA3, HNRNPC, HNRNPDL, HNRNPH1, HNRNPH2, HNRNPK, HNRNPR, HP1BP3, HSP90AA1, HSP90AB1, HSP90B1, HSPA5, IFITM1, IFITM2, IFITM3, IFRD1, IGHG1, IGKC, IGKV3-20, ILF2, ING3, IQGAP1, ITGB1, ITM2A,
IVNS1ABP, KARS1, KLF10, KMT2E, KPNA2, KPNA4, LAMP2, LAPTM4A, LAPTM5, LCP1, LDHA, LIN7C, LOC102724594, LPAR4, LSM3, LYZ, MAD2L1, MAPK1IP1L, MAPRE1, MAPRE2, MBNL1, MCM3, MDM2, MED4, MEST,
MIER1, MKI67, MOB1A, MORF4L1, MPIG6B, MSN, MT-ATP6, MT-CO1, MT-CO2, MT-CO3, MT-CYB, MT-ND1, MT-ND2, MT-ND4, MT-ND5, MT-ND6, MTATP6P1, MTDH, MTND2P28, MTPN, MTRNR2L1, MTRNR2L12, MYH10, MYL12B, MYL6,
NAE1, NCOA4, NDUFA5, NDUFB9, NEDD8, NET1, NIPBL, NMI, NOL8, NOP58, NRAS, NRDC, NSF, NUCB2, NUCKS1, NUCLEOLIN, NUP107, NUP50, NUP98, OGA, PABPC1, PAPSS1, PCLAF, PCNP, PDS5B,
PICALM, PIGK, PLIN2, PLP2, POLE3, POLR2B, POMP, PPBP, PPIG, PPP1CB, PPT1, PRDX1, PRDX3, PRDX6, PRG2, PRKCB, PRPF38B, PRPF40A, PRR13, PRRC2C, PSAP, PSMA1, PSMA2, PSMA4, PSMA6,
PSMB2, PSMC1, PSMC2, PSMC6, PSMD14, PSME2, PTBP3, PTGES3, PTMA, PTP4A2, PTPRC, RAB11A, RAB18, RAD21, RAD51AP1, RAN, RAP1B, RAP2B, RBM23, RBM25, RBM26, RBM39, RBM8A, RFWD3, RGS10,
RHOA, RICTOR, RIF1, RIOK3, RNASE1, RNMT, RO60, RP11-217O12, RP11-543P15, RPA2, RPL9, RPS19, RPS21, RPS27L, RPS4Y1, RPSA, RSL24D1, RSRC2, S100A6, SAP18, SARAF, SAT1, SBNO1, SCAF11, SDCBP,
SDHC, SELENBP1, SERF2, SET, SETX, SF3B1, SF3B2, SF3B3, SFPQ, SH3BGRL, SH3BGRL3, SLC25A5, SLC30A7, SLC40A1, SLC43A3, SMC1A, SMC3, SNRPD1, SNU13, SNX6, SOD2, SON, SPCS1, SPCS3, SREK1,
SRP14, SRP9, SRRM1, SRSF10, SRSF11, SRSF3, SRSF5, SRSF6, SSB, SSR1, STAG2, STAM, STAT3, STK17B, STMN1, STON2, STXBP5, SUB1, SUMO1, SUMO2, SUPT16H, SUZ12, SYCP2, TACC1, TAF1D,
TAGLN2, TAL1, TARDBP, TAX1BP1, TCEA1, TENT5C, TFRC, TGOLN2, THOC2, THRAP3, TIMP1, TMA7, TMBIM6, TMED10, TMED2, TMEM14B, TMEM167A, TMEM209, TMSB4X, TMX1, TNPO1, TOMM20, TOMM6, TOP1, TOP2A,
TOR1AIP2, TP53BP1, TPI1, TPM3, TPP1, TRA2A, TRA2B, TRIAP1, TSPYL1, TUBA1A, TUBA1B, TUBA1C, TUBA4A, TUBB, TXN, U2SURP, UBC, UBE2D3, UBE2G2, UBE2N, UBE4A, UFM1, UQCC1, USP16, WAC,
WDR1, WDR43, WSB1, XRCC6, XRN2, YME1L1, YPEL5, YWHAE, YWHAZ, ZBTB35, ZC3H11A, ZC3H15, ZC3HAV1, ZEB2, ZFP36L2, ZFR, ZNF292, ZNF410, ZNG1B, ZRANB2, ZWINT

Down-regulated or lower (498):
SPART, FAM216A, ATP2B4, ATIC, OCLN, FOS, EEF1D, GATA1, ZPR1, RPL21, CPSF3, LNPEP, RPL12, RPL39, RPS8, NECAB1, ZNF12, SLC25A37, CERS2, WDR36, EIF2S3, ANKRD10, MRPS30, MAGED2, RPL7,
CD74, PPP6R3, LUC7L3, RPL7A, DNAJA4, FDPS, RPL26, SRSF2, RPP40, COX6B1, ZFP62, RPS23, ZNF595, HLA-DRB5, IK, COX5A, ADIPOR1, RP11-423H2, STK38, SYNGR1, SRRT, APRT, RPL37A, SERINC5, RPL30,
PIAS2, YTHDC2, CAT, HIBCH, CDK4, PTK2, CCT4, FH, GRHPR, CSTF3, DDX56, NF2, CBLL1, CDC23, SERPINI1, OGT, ANKHD1, CD99, RPLP2, ABHD14B, IAH1, SLFN11, SOCS2, RBBP4, ZNF22,
GIT2, FRMD5, LSM2, HSPA4, CSNK2B, ZNF706, RPS24, CFAP44, RPS5, CASP3, EEF1AKMT3, NKTR, SLC39A8, MTR, EIF3CL, EXOSC5, MRPS9, CCT7, SOX4, OGFOD1, TESPA1, ERO1A, ATG2B, ELP2, APEH,
MGST2, ATG3, NDUFS3, UGGT1, PFDN1, RABEPK, LYRM7, EEF1A1P5, IQGAP2, PARP4, VMP1, TIA1, ELOVL6, GSPT2, RPS2P5, CCT3, PARN, DPAGT1, ATXN2, CA1, RPL24, C12orf57, EPM2AIP1, RPS14, RMND5A,
ERGIC3, ZNF420, PNPO, ADH5, EXOC4, GTF3A, NFYA, COX7C, FUBP1, RIOK2, FHIT, HNRNPF, POGLUT1, DCUN1D4, RPL35A, PLS1, RPS25, RPL31, ALDOA, COQ5, WASHC4, PGK1, PDZD8, REEP5, EIF3C,
TUFM, UBR4, DTD1, PRRC1, IRF2BP2, CCT8, SLC12A6, BTF3, C2CD5, EGR1, CNRIP1, TXNL1, GCN1, POLR1B, CTNNA1, RPL18, RPL5, MEF2C, THAP1, ARGLU1, SCAI, RPS18, NEMP1, MRPS24, HSPA8,
RUNX2, RSRP1, RP11-159J3, PRMT1, EEF2, TMEM69, NUDCD1, RPL23AP42, RPL11, PELI2, RPL41, RPLP0, FAM124B, ORC4, ATP5F1A, SKIC3, TTC8, MAT2A, PON2, AIMP2, MTRNR2L10, MYDGF, DPH5, DPY19L2, ABL2,
RPL10, RPS16, SINHCAFP3, BIRC6, PSMD5, SEC31A, TPGS2, CAST, EEF1G, RPL14, RP4-765C7, RPS28, SRSF7, HDAC2, REXO2, UTP6, CPA3, URI1, RPS7, RP11-466H18, QARS, OAT, KNTC1, RACK1, EIF3L,
SLC11A2, RTL10, NAP1L1, DENND10, PYURF, MTRNR2L8, MCCC1, AKR1C1, ATP5F1C, RFESD, GOLGA8B, IGF1R, CTD-2545G14, NASP, PITPNB, SECISBP2, MRPL3, RPL36, PIGW, ZNF397, TM7SF3, UGCG, RPL6, EIF3K, WDR12,
RPS4X, AC010970, MTND4P12, PDLIM1, ATP5IF1, PTTG1IP, NFE2, SCOC, CNOT1, NUP188, GSTP1, RPS3, IBTK, ST13, IRF2, BLVRB, HSPA9, XRCC5, TP53, NDUFA8, MMADHC, RAD50, UBB, RNF130, RBPJ,
TRUB2, RPL19, PIK3C3, KIAA1586, CSNK1A1, CDK5RAP3, PDCD4, GUCY1B1, GUSB, CEP20, RPL37, GMPS, RPL15, MDM4, AHSP, ZNF814, LARP1, NDUFB8, GFI1B, ACY1, PRDX2, NPRL2, CD44, PTP4A1, GSAP,
USP10, SLC38A2, KIF20A, CNOT7, NOP56, NDUFB11, PDIA3, PIGB, AK9, PIK3R4, NDUFA2, USP24, INSR, FAM178B, CBX5, RPL34, BLM, OXA1L, MYB, ANKRD27, LARS1, RPS13, FTH1, RPS9, MTRNR2L6,
GTF2IP1, RPL8, IL2RG, H2BC8, GSTT1, NR3C1, LTA4H, MGA, RPL13, NBAS, RPS12, BABAM2, MDH2, WDR59, EEF1B2, RPS2, RESF1, SUCLA2, PFN1, PCNX4, TMEM59, CUTA, SPIN1, MPO, KHDC4,
ETNK1, ST7, RP11-572P18, PPP2R1A, RPL27A, GFM1, NUP205, TRIM24, RPS3A, SUMF2, TMSB10, SDHA, MBD4, LDHB, ANKRD36C, MPC2, RPS15, MYG1, HDAC3, MRPL1, HADHA, PPIP5K2, NHP2, CLNS1A, MCM8,
SENP7, RNASE2, RPS15A, RPL29, H1-5, G3BP1, RPL13A, TARBP1, FAM114A2, UCP2, RPL22, TP53INP1, EIF3E, DUT, DGLUCY, PTEN, RAB7A, HINT1, NACA, TECR, SNX5, DDX42, ACSM3, SLC25A6, ST8SIA4,
ERAP2, N4BP2L1, TEX10, TASOR, RPS29, NIPSNAP3A, CSTPP1, LGALS9, TMEM14C, RPS10, GSTO1, MRPS18B, PUS10, ACTG1, COPS7B, RPL18A, RPL17, ST6GAL2, RPL7L1, SLC30A6, TTC17, RBM6, RPL22L1, PRPF39, TKT,
MACIR, GALNT10, UHRF1, TTC27, CD36, TCERG1, TBXAS1, ZNF33B, DROSHA, RPL4, MYC, SLC12A2, CD69, INTS13, ACADM, NFIA, RPL32, AKR1C3, CUTC, SF3B4, SLC25A46, ATP6V0A2, ATP5MC3, AHCY, RPS11,
RPL9P8, ATG12, RPSAP53, RNF114, PNN, RPL3, EIF3D, RPS6, GLRX, AP5M1, TPP2, RPL23A, RPS27, TBCEL, ADD2, DELE1, LRRC75A, HNRNPU, HNRNPLL, CEBPG, RSU1, MRPL15, PLRG1, MRPS17, PRPF8,
DCP2, ENO1, NREP, XPO5, SLC35A4, RPL23, PPIA, ATP5MC2, RUVBL1, RPL10A, DMXL1, RYR3, RPLP1, VPS28, TLN1, TNFAIP8, NADK2, STT3B, ARV1, RPL36A, NUDCD3, CTD-2287O16, EIF4EBP3
